Organism: Homo sapiens
Source: Enrichr library RNAseq Automatic GEO Signatures Human
Set type: genes differentially expressed between conditions of a GEO RNA-seq study

Up-regulated or higher (250):
TM7SF2, ECT2L, C7, CA3, IFIT2, CH507-42P11.8, DIRAS3, ENAM, CH17-472G23.1, CFAP61, SLC16A12, KCNA4, FOSB, SCT, PDE3B, GYG2, PCDH18, MDK, CTXND1, TAGAP, ANGPTL7, CXCL11, CXCR4, RP11-415I12.2, HLA-DMB,
ZC3H12A, RUNX2, SMG1P1, CH17-264B6.3, KLF5, C1orf116, TENM2, ART4, SPRY4, SARDH, IRX6, LAG3, FMO2, TRIQK, TMEM71, PLD4, LINC03040, STAB2, SIK1, COMP, PIK3IP1, CRIP3, HAPLN1, TSC22D3, EPHA3,
PCYT1B, OR7E47P, F2R, UTS2R, MAB21L2, PIK3R6, TNC, GAB2, OGT, RP11-486O13.5, FMOD, PKHD1L1, BMP6, MBNL3, GUCY1A1, IFI44L, GCNT2, GTF2IP13, SLC16A8, DMC1, TRPV3, NBPF19, SLFN13, NFASC, FMNL3,
LDHC, FBXL16, FRZB, GDF7, COL21A1, TTLL3, ITGA10, NTS, ACER2, ROR1, NFKBID, TBX18, SALL3, ATP7B, CP, XAF1, LRRC17, DUSP2, RUNDC3A, CRACD, SYT17, SNAP25, KLRB1, HLA-DQB2, PAPPA2,
ACVR1C, SIDT1, RGS1, ADGRE3, SYT12, PROS1, MECOM, C17orf107, RP11-166B2.1, PLCE1, CLC, LTBP1, MAML3, CARD11, ZNF385B, ROBO1, GBP5, MEP1B, LIN9, ADIPOQ, PER2, MTURN, ERV3-1, ADGRF2P, SLC6A10P,
PRKAG3, SDHDP6, CHD5, LAMP3, CEMIP, GYPC, FAM133A, TMEM132E, RASL11B, NLRP1, DGKI, ASB18, FGL2, DNAH1, CIDEA, BMP4, CES4A, PRICKLE1, KLHL3, ABAT, TNFAIP3, HSPA2, TLE4, CRISPLD1, MRAP2,
FZD7, DERL3, SLC6A6, PNPLA7, P3H2, ABCG2, NCKIPSD, ETV5, DDIT4, RP11-578F21.6, CHGB, FN1, VPS8, CSAD, ETV4, ZBTB16, CX3CR1, SLC16A5, NPIPB11, BGN, BMX, ZNF812P, ARHGAP33, POU4F1, SSC5D,
FGFBP2, MYOZ1, KANK4, ATRNL1, DPEP2, OASL, HCN2, SMYD2, CYP26B1, SOST, PLCH1, LRIG3, MYO1D, GALNT5, SVEP1, IGFBP3, SBK3, B4GALNT3, SERPINE1, RBP7, SSXP10, SEZ6L2, HLA-DQA1, SEPTIN6, FAP,
NRG1, PCK1, LUM, OR52K3P, TBX21, LAMB1, CTD-2583A14.10, ATP10D, POU2F2, NPAS1, KIF13A, KCNJ2, NBPF14, RHCG, HTR2B, AZGP1, ADAM1A, CH17-64J14.4, HAND1, C14orf132, PTK7, HLA-DPA1, XPC, GOLGA8S, MTCL1,
ARHGAP25, CDH11, IGFN1, VWFP1, GRIK4, BTBD8, TF, PER3, SLC6A1, RTL3, CFH, ELAPOR2, TMEM140, PDE8B, C4BPA, ARHGEF34P, ZMAT1, SLC9A1, NPR3, MME, SLC6A4, GPRIN3, LRATD1, LEP, MAP4

Down-regulated or lower (250):
AC105052.1, ACKR1, ACKR3, ACTA2, ACTC1, ACTG2, ADAMTS15, ADAMTS17, ADAMTS8, ADAMTSL4, ADK, ADORA1, AGXT2, AIMP2, AK1, AKR1B1, AKR1B10, APOD, AQP3, AQP4, ARHGEF4, ATP5MC1, BAD, BDKRB2, BMAL1,
C17orf58, CA14, CACNA1G, CADPS2, CAMK2A, CD248, CD82, CDCA2, CDKN3, CFAP45, CHAC2, CMC1, CMC2, COX17, COX7B, CPLX3, CREB3L1, CRISPLD2, CSRP2, CSRP3, CTRB1, CXCL14, DBN1, DDIT4L, DEXI,
DHRS9, DLK1, DNAJC12, ENDOG, ENO3, EPN3, F13A1, FAM110D, FAM167B, FAM180B, FAM222A, FAM78B, FBP2, FGF16, FGFR2, FKBP3, FOXG1, GABRB3, GADD45G, GATA5, GDA, GJA9, GLRX5, GPR4, GPSM2,
GPT2, GRB14, HDDC2, HIGD1B, HLA-DQA2, HMBS, HMCN2, HOXA2, HOXA3, HOXA4, HOXB4, HRH2, HTR4, HVCN1, IDH2, IDH3A, IFRD2, IFTAP, ILRUN, INHBA, INSYN1, IRAG1, ISOC2, KCNA7, KCNJ5,
KCNMB1, KCNN2, KLHL41, KPNA2, LMOD1, LRMDA, LRP1B, LRP8, LRRC10, LRRC42, LRRN3, LSM10, LYVE1, MALSU1, MAP1B, MEDAG, MFAP5, MMP15, MRPL12, MRPL27, MRPL34, MRPL36, MRPS12, MRPS24, MSX1,
MTERF3, MTRNR2L10, MYL2, MYL4, MYLK2, MYO5C, MYOG, MZT2A, NCBP2AS2, NDUFA12, NDUFAB1, NDUFB10, NDUFB6, NDUFS6, NFXL1, NKX2-5, NPIPB15, NPPC, NPY4R2, NT5DC2, NTF4, NUDT22, OSR1, OXCT2P1, P2RY2,
PACSIN1, PAQR5, PDGFRL, PEDS1, PGA3, PGA5, PHACTR3, PIM1, PIRT, PKDCC, PLEKHB1, PLGRKT, PMEPA1, PPA1, PPIL1, PPM1L, PPP1CC, PPP1R1A, PRR5, PTGDS, PTGES2, PTP4A3, PVR, PYGM, RAB15,
RAB5IF, RAD1, RARRES1, RASL12, RBM38, REPS2, RGMA, RGS6, RGS9BP, RHAG, RITA1, RNF150, RNF175, RNF5, RP11-570J4.1, RP11-810K23.10, RRP15, RSPO4, RSRC1, S100A16, S1PR3, SEMA6B, SERPINA5, SERPINB6, SERPIND1,
SFRP5, SHOX2, SIRT2, SLC1A3, SLC22A3, SLC25A26, SLCO4A1, SLCO5A1, SMIM12, SMN1, SMTNL2, SNX22, SOD3, SPSB4, SRRM3, SST, STARD10, STC2, TAGLN, TBC1D1, TDH, TESC, TIMM17A, TIMM21, TKTL1,
TLL2, TMCC2, TMEM141, TMEM38A, TMEM53, TMEM70, TMT1B, TOMM40, TPD52L1, TRAC, TRAJ39, TRAJ44, TRAJ49, TTYH1, TUBA3D, TUBB2B, TUBB6, UAP1, UBE2M, UQCRFS1, UTP11, VASH2, VTN, WI2-1896O14.1, YARS1

Set: Shows Failing Non-Failing Heart GSE71613 1
Study: GSE71613
